Organism: Homo sapiens
Source: Harmonizome dataset CMAP Signatures of Differentially Expressed Genes for Small Molecules
Set type: small molecule perturbation
Association: gene-small molecule associations by differential expression of gene following small molecule perturbation
Measurement: gene expression by microarray

Increased expression (97):
- ITGB4 (integrin subunit beta 4)
- CDC25A (cell division cycle 25A)
- STAG3L1 (STAG3 cohesin complex component like 1 (pseudogene))
- MED25 (mediator complex subunit 25)
- AMACR (alpha-methylacyl-CoA racemase)
- TMEM212 (transmembrane protein 212)
- IPO8 (importin 8)
- JADE2 (jade family PHD finger 2)
- IFT22 (intraflagellar transport 22)
- SLC22A4 (solute carrier family 22 member 4)
- RPL23AP32 (ribosomal protein L23a pseudogene 32)
- ELOVL4 (ELOVL fatty acid elongase 4)
- PAQR6 (progestin and adipoQ receptor family member 6)
- GSTA4 (glutathione S-transferase alpha 4)
- CCL27 (C-C motif chemokine ligand 27)
- LMNA (lamin A/C)
- EDDM3A (epididymal protein 3A)
- MSN (moesin)
- MAPT (microtubule associated protein tau)
- PDE12 (phosphodiesterase 12)
- SPAM1 (sperm adhesion molecule 1)
- SGSM2 (small G protein signaling modulator 2)
- HEXA (hexosaminidase subunit alpha)
- ECPAS (Ecm29 proteasome adaptor and scaffold)
- WNT1 (Wnt family member 1)
- SNRK (SNF related kinase)
- JUN (Jun proto-oncogene, AP-1 transcription factor subunit)
- UTP14A (UTP14A small subunit processome component)
- MED12 (mediator complex subunit 12)
- SRPX (sushi repeat containing protein X-linked)
- TPM1 (tropomyosin 1)
- HMOX1 (heme oxygenase 1)
- LSP1 (lymphocyte specific protein 1)
- MIR9-1HG (MIR9-1 host gene)
- GLYR1 (glyoxylate reductase 1 homolog)
- FLT4 (fms related receptor tyrosine kinase 4)
- WDR1 (WD repeat domain 1)
- OPRPN (opiorphin prepropeptide)
- ANKMY1 (ankyrin repeat and MYND domain containing 1)
- CYLD (CYLD lysine 63 deubiquitinase)
- COL4A5 (collagen type IV alpha 5 chain)
- RAB11B (RAB11B, member RAS oncogene family)
- ESRRA (estrogen related receptor alpha)
- DNAJC28 (DnaJ heat shock protein family (Hsp40) member C28)
- OCA2 (OCA2 melanosomal transmembrane protein)
- RGS12 (regulator of G protein signaling 12)
- FBXL2 (F-box and leucine rich repeat protein 2)
- ARHGAP33 (Rho GTPase activating protein 33)
- PATZ1 (POZ/BTB and AT hook containing zinc finger 1)
- EGR1 (early growth response 1)
- MAB21L4 (mab-21 like 4)
- ARL3 (ARF like GTPase 3)
- BLTP1 (bridge-like lipid transfer protein family member 1)
- SAP30 (Sin3A associated protein 30)
- PRRG4 (proline rich and Gla domain 4)
- ACTR8 (actin related protein 8)
- EML3 (EMAP like 3)
- SOCS1 (suppressor of cytokine signaling 1)
- MAFF (MAF bZIP transcription factor F)
- DUSP9 (dual specificity phosphatase 9)
- WDR59 (WD repeat domain 59)
- FAM204A (family with sequence similarity 204 member A)
- ARAP1 (ArfGAP with RhoGAP domain, ankyrin repeat and PH domain 1)
- TRAFD1 (TRAF-type zinc finger domain containing 1)
- SORT1 (sortilin 1)
- RCBTB1 (RCC1 and BTB domain containing protein 1)
- ARHGDIG (Rho GDP dissociation inhibitor gamma)
- HERC6 (HECT and RLD domain containing E3 ubiquitin protein ligase family member 6)
- FGFR4 (fibroblast growth factor receptor 4)
- UTY (ubiquitously transcribed tetratricopeptide repeat containing, Y-linked)
- SEMA3B (semaphorin 3B)
- CLBA1 (clathrin binding box of aftiphilin containing 1)
- NF2 (NF2, moesin-ezrin-radixin like (MERLIN) tumor suppressor)
- CAMK2G (calcium/calmodulin dependent protein kinase II gamma)
- H3C2 (H3 clustered histone 2)
- SLC2A11 (solute carrier family 2 member 11)
- MAPK8 (mitogen-activated protein kinase 8)
- SENP3 (SUMO specific peptidase 3)
- SLC6A6 (solute carrier family 6 member 6)
- ESR1 (estrogen receptor 1)
- NF1 (neurofibromin 1)
- ANGEL2 (angel homolog 2)
- CDKN2A (cyclin dependent kinase inhibitor 2A)
- IDI2-AS1 (IDI2 antisense RNA 1)
- PHTF2 (putative homeodomain transcription factor 2)
- GSTA3 (glutathione S-transferase alpha 3)
- HSPA6 (heat shock protein family A (Hsp70) member 6)
- BTF3P11 (basic transcription factor 3 pseudogene 11)
- SH3BP2 (SH3 domain binding protein 2)
- CIDEB (cell death inducing DFFA like effector b)
- KATNB1 (katanin regulatory subunit B1)
- FLJ11292
- TRPM2 (transient receptor potential cation channel subfamily M member 2)
- IGHG1 (immunoglobulin heavy constant gamma 1 (G1m marker))
- SCAND2P (SCAN domain containing 2 pseudogene)
- NDOR1 (NADPH dependent diflavin oxidoreductase 1)
- SIX1 (SIX homeobox 1)

Decreased expression (99):
- RAB3D (RAB3D, member RAS oncogene family)
- PLEKHM2 (pleckstrin homology and RUN domain containing M2)
- ATAD5 (ATPase family AAA domain containing 5)
- ZNF778 (zinc finger protein 778)
- VPS54 (VPS54 subunit of GARP complex)
- PPT2 (palmitoyl-protein thioesterase 2)
- PLA2G15 (phospholipase A2 group XV)
- TCTN2 (tectonic family member 2)
- NBEAL2 (neurobeachin like 2)
- PLD3 (phospholipase D family member 3)
- LINS1 (lines homolog 1)
- WDR91 (WD repeat domain 91)
- TRPM4 (transient receptor potential cation channel subfamily M member 4)
- USP20 (ubiquitin specific peptidase 20)
- SETD1B (SET domain containing 1B, histone lysine methyltransferase)
- POLR1B (RNA polymerase I subunit B)
- ATXN2 (ataxin 2)
- ATAD3A (ATPase family AAA domain containing 3A)
- SUSD6 (sushi domain containing 6)
- ZNF675 (zinc finger protein 675)
- UNKL (unk like zinc finger)
- DCAF17 (DDB1 and CUL4 associated factor 17)
- CLDND1 (claudin domain containing 1)
- GRWD1 (glutamate rich WD repeat containing 1)
- KLHL21 (kelch like family member 21)
- RECQL4 (RecQ like helicase 4)
- UNC119 (unc-119 lipid binding chaperone)
- NCAM2 (neural cell adhesion molecule 2)
- OR7E156P (olfactory receptor family 7 subfamily E member 156 pseudogene)
- CSRNP2 (cysteine and serine rich nuclear protein 2)
- PGGT1B (protein geranylgeranyltransferase type I subunit beta)
- PIM2 (Pim-2 proto-oncogene, serine/threonine kinase)
- NIPSNAP2 (nipsnap homolog 2)
- SLC6A14 (solute carrier family 6 member 14)
- GPX2 (glutathione peroxidase 2)
- IFT140 (intraflagellar transport 140)
- CRABP1 (cellular retinoic acid binding protein 1)
- ZCWPW1 (zinc finger CW-type and PWWP domain containing 1)
- HAUS6 (HAUS augmin like complex subunit 6)
- EEF2KMT (eukaryotic elongation factor 2 lysine methyltransferase)
- SLC25A40 (solute carrier family 25 member 40)
- LRRC61 (leucine rich repeat containing 61)
- FBXO22 (F-box protein 22)
- SNAPC2 (small nuclear RNA activating complex polypeptide 2)
- PBLD (phenazine biosynthesis like protein domain containing)
- ADAP2 (ArfGAP with dual PH domains 2)
- ATAD2B (ATPase family AAA domain containing 2B)
- LY6D (lymphocyte antigen 6 family member D)
- PTGES2 (prostaglandin E synthase 2)
- ZNF211 (zinc finger protein 211)
- RBL1 (RB transcriptional corepressor like 1)
- ANKRD36 (ankyrin repeat domain 36)
- TRAF2 (TNF receptor associated factor 2)
- ENTPD7 (ectonucleoside triphosphate diphosphohydrolase 7)
- GALK1 (galactokinase 1)
- PRKRIP1 (PRKR interacting protein 1)
- FZD4 (frizzled class receptor 4)
- ZNF668 (zinc finger protein 668)
- GALNT14 (polypeptide N-acetylgalactosaminyltransferase 14)
- CEP97 (centrosomal protein 97)
- PTPN13 (protein tyrosine phosphatase non-receptor type 13)
- POLR1G (RNA polymerase I subunit G)
- CAPN15 (calpain 15)
- RNF31 (ring finger protein 31)
- CBX7 (chromobox 7)
- SP1 (Sp1 transcription factor)
- PCSK7 (proprotein convertase subtilisin/kexin type 7)
- CEBPZ (CCAAT enhancer binding protein zeta)
- KLF3 (KLF transcription factor 3)
- CWC25 (CWC25 spliceosome associated protein)
- CHAC1 (ChaC glutathione specific gamma-glutamylcyclotransferase 1)
- TMEM267 (transmembrane protein 267)
- CCZ1B (CCZ1B vacuolar protein trafficking and biogenesis associated)
- H2AC14 (H2A clustered histone 14)
- PLCG2 (phospholipase C gamma 2)
- ZNF324 (zinc finger protein 324)
- RAB5B (RAB5B, member RAS oncogene family)
- SGK1 (serum/glucocorticoid regulated kinase 1)
- TLCD3A (TLC domain containing 3A)
- MED22 (mediator complex subunit 22)
- CA11 (carbonic anhydrase 11 (inactive))
- IFT88 (intraflagellar transport 88)
- CYP20A1 (cytochrome P450 family 20 subfamily A member 1)
- OTUD3 (OTU deubiquitinase 3)
- SUZ12P1 (SUZ12 pseudogene 1)
- MRNIP (MRN complex interacting protein)
- CEP85 (centrosomal protein 85)
- ZMYM3 (zinc finger MYM-type containing 3)
- JMJD4 (jumonji domain containing 4)
- WDR62 (WD repeat domain 62)
- B3GNT2 (UDP-GlcNAc:betaGal beta-1,3-N-acetylglucosaminyltransferase 2)
- FKBP10 (FKBP prolyl isomerase 10)
- ZFAND3 (zinc finger AN1-type containing 3)
- CEBPA (CCAAT enhancer binding protein alpha)
- ARHGEF5 (Rho guanine nucleotide exchange factor 5)
- B4GALT2 (beta-1,4-galactosyltransferase 2)
- SOX12 (SRY-box transcription factor 12)
- BCOR (BCL6 corepressor)
- LOC257152

Set: troglitazone-6991
